Set: isoxsuprine-4789
Species: Homo sapiens
Database: Harmonizome dataset CMAP Signatures of Differentially Expressed Genes for Small Molecules
Set type: small molecule perturbation
Association: gene-small molecule associations by differential expression of gene following small molecule perturbation
Measurement: gene expression by microarray

Increased expression (98):
SLC34A2, ICOSLG, UPK3B, S100A8, CCNP, CRTC1, ATP6V0A1, GLDC, TRIP11, NEK1, FNTB, VPS13D, ORAI2, VAMP2, KCNAB1, BLTP3B, RABGAP1, BTNL3, TBKBP1, DNAJB12, CDK13, PI4K2A, SYNE3, AMACR, OVGP1,
ADAM5, MYL4, IL22, CCL21, TBL1X, DDX3X, GPC1, EPN1, LOC390998, NOL12, SUGP1, SLC5A2, MYT1, TPP1, KRT9, KRT24, B9D1, BTRC, CHML, SPON2, FGF13, MTHFR, DNAI2, SPTLC2, COMMD4,
SIPA1L3, FLOT1, NRSN2, CD47, HIC2, ZER1, LRP2, TRIM66, SNCA, SIRT5, ACKR5, OR2H2, CLTC, PDGFA, CLCN2, BCL2A1, KDM7A, PPP2R3B, KRIT1, PICALM, DNMT3A, EFNA3, APOE, SIX1, CEL,
AKR1C2, PLXNA2, SYCE1L, GALNT3, OR12D2, AP3S2, RPS6KA6, TAP2, CRELD1, CFP, NME5, ESR1, WNK1, PALM, LDLRAD4, OSMR, APOC1, ACSF2, BEST2, KLHL20, RAD51, ZNF701, NECTIN3

Decreased expression (98):
ACVR2A AKTIP ALOX12P2 ANKZF1 APOLD1 ARHGEF26 BAHCC1 BATF CASP3 CBX4 CCDC9 CDC42EP1 CDKN2AIP CFD CHST11 CNKSR1 COMMD10 CYP2B7P DDX43 DEAF1 DGCR11 DGKE DHX35 DNAL4 DYSF
ENTPD7 ENTREP1 FAM186A FBXL2 FBXL6 FBXO22 FOXA1 FUZ GNE GOLGA8B H2BC4 HMOX1 HSPA1L HYAL2 IFNGR2 IFT54 INTS14 KDM5C KIF13A KIFAP3 KMT5A KRT31 KYAT1 LMO2 LSM14B
MC1R MICALL2 MINDY3 MITF MPP3 MRM1 NFE2L3 NPIPB15 NPY5R NUP62CL ONECUT2 OR7E156P OSGEPL1 PADI1 PHC1 PITPNM1 PLD3 POGLUT1 PPP4R3B PTPRU QPCT RGS2 RPAP1 SETD1A SKA1
SMIM14 SNIP1 SPACA9 SPINK5 SPTLC3 STAG3L4 TENT5C TGDS TINF2 TMEM115 TNFRSF11A TRMT13 WDCP WDR4 WDR76 YIPF5 ZBTB25 ZBTB48 ZNF571 ZNF74 ZNF747 ZNF778 ZNF816
